Organism: Homo sapiens
Source: CM4AI KOLF21J CRISPRi Gene Perturbation Atlas, Harmonizome

Up-regulated genes (190):
MTNR1B, RADX, IFRD2, ZSWIM2, CD8B2, SLC38A3, LMX1A, MAML2, AKR1C2, MRPL55, SLC38A1, TRIM7, KCNT1, PODN, COXFA4L2, NHLRC3, SOWAHB, ALS2, STPG3, ANXA8, PAX7, C15orf62, TCN1, MRS2, FGF7,
FAM3D, GLOD5, SLAIN2, DEFA6, SMIM40, PCDHA3, USP13, ZFPM2, CPSF4L, SLC6A4, PPP1R14D, EFCAB5, NUGGC, BHLHA9, CD63, CFAP97D2, DEF6, SLC39A12, GARIN1A, AOC1, POU2AF1, CHTF8, FAM187B, RNASE6, DMBX1,
TAS2R19, CD38, SLC6A18, ZC3H12D, PASD1, GSC2, GALNT5, ALOX15B, TRIP6, HEBP1, ASCL1, KCNK9, EDN2, CACNA1S, SFTPB, FAIM2, PTPN22, SLC6A17, PRDM13, MEIG1, FAM221B, CNTN6, PLCZ1, NYX, TBX1,
ZDHHC7, ARSF, GLP2R, KHDC1L, ARHGAP36, TRARG1, IRX5, PCDHA2, SST, RPS17, SPATA4, TEX35, CATSPERZ, GLB1L3, NEUROD4, ZNF366, TUFT1, BCL2A1, CRYGN, SLC2A2, GPR26, NOTCH4, SCGN, METTL25, CPB1,
ATP6V0D2, CDH10, OR52K1, IRF4, HS3ST6, SPEGNB, ERVFRD-1, KCNK15, GPR62, SMIM33, IL6, NECTIN4, MRPL32, CAMK2D, PRDM7, SULT2A1, INTS7, HHATL, MFF, SDC3, MBOAT4, RASSF9, HMX3, FOXRED2, LMOD2,
MMP13, CFHR3, CCN3, IRX4, PSMB3, SCG3, GNLY, ARSD, SPRN, UBA7, CRYBA1, SIX3, CDCA7, KLF7, SAMD11, MMP12, ENPP6, OR8D4, ZNF584, LMNTD1, PTPRC, ZNF451, HAVCR1, SRGAP2B, VCX3A,
KBTBD13, SPATA3, ASTL, CHIT1, LDHC, HSPA12A, PPDPFL, AARSD1, WASF1, TEKT5, ADGB, WNT16, NT5DC4, CCNB1IP1, FGF6, ZC2HC1B, SVOP, CER1, TDRD7, RFPL3, GRXCR1, CATIP, AMN, NKX6-2, MET,
TCTN1, FANCB, LILRB3, RNF166, LAMP3, BTNL8, FAM86B1, SIX5, BMP2K, OR52A5, ASDURF, KNG1, CLEC12A, ADH6, GNG8

Silenced gene: UBQLN2
